# CPC004 HCC515 24H-triclosan-10.0

Organism: Homo sapiens
Source: Enrichr library LINCS L1000 Chem Pert
Set type: genes differentially expressed after treatment with a drug or compound
Resource: https://clue.io/

Up-regulated or higher (89):
POLE2 APOF GRM4 CORIN ELOC FNDC3B HDAC5 ZNHIT2 DNMT3L CCKAR AP1S1 ESR2 GCFC2 ASMT DMRT1 PAX4 KLHDC2 FOXRED2 ZNF783 COPS7A ALOX5AP DTX3 MRM2 EPOR DIO3
MAIP1 DDB1 PHKB DTL CFP HPRT1 SYK ITGA8 DCAF10 CAV3 TRIM13 ZNHIT6 BUB1 VWA7 STXBP2 CPD CCL25 BTF3P11 BCR CRBN ZNF79 PLCE1 DENND2D LINC03124 PNKP
CDHR1 SMC1A THAP11 ERLIN1 CNKSR1 ADCY2 FDFT1 GRM7 AP3B1 RAP1GAP PRUNE2 HSD17B11 GTF2F1 C5 CAV2 AKR1C2 H1-10 CDC14B TIGAR TBC1D1 JUN SYNGR3 MNAT1 NOX1 ESR1
SDHAF3 ALMS1 FOXE1 ASRGL1 PTK2B CYP2W1 EZH1 NPRL3 ZNHIT3 SLC27A3 AKR1B1 COQ8B DOCK6 CEP76

Down-regulated or lower (200):
AAK1, ACO2, ACOT13, ACOT7, ACOX1, ACTB, ACTN2, ADAMTS7, ADCK2, ADCY1, ADGRA2, ADGRE3, ADRB2, AGGF1, AHCYL2, AKR1C1, AKTIP, ALAD, ALOX12, ALOX12B, ALOX5, AMD1, AMH, ANKRD12, ANKRD36BP2,
ANO3, ANXA5, AOX1, AP1M2, AP4S1, APAF1, APOA1, APP, APPBP2, APRT, ARAP3, ARL1, ARL3, ARMC8, ART3, ASB1, ASB8, ASGR1, ASNS, ASTN1, ATP2C1, ATP5MJ, ATP6AP2, ATP6V0A1, ATP6V1D,
ATP8B4, BABAM2, BACH1, BAD, BASP1, BCAR3, BCL6, BCL7A, BMAL1, C2CD2, C7, CABP1, CACYBP, CAD, CADM4, CALU, CAPNS1, CAPRIN1, CBLB, CCL22, CD300A, CD47, CD58, CD68, CDC16,
CDK13, CDKL3, CDKL5, CEP85, CES3, CHKB, CHST3, CIAO3, CLEC5A, CLTB, CLTC, CNIH1, CNOT4, COL4A6, COL5A1, COMT, COX5B, CRB1, CREBBP, CRISP3, CRK, CTSE, CXCL1, CYBB, CYP2C9,
CYP3A4, DAXX, DBN1, DCAKD, DEGS1, DIAPH2-AS1, DKC1, DLK2, DLX4, DNAJA2, DNAJC1, DPY19L2P2, DPYD, DUSP3, DYNC1H1, EED, EGFR, EIF4EBP1, ELMO1, EPB41L1, FBXW4P1, FERMT2, FGFR2, FGFR3, FLAD1,
FOLH1, FOXM1, FRAT1, FRAT2, FUBP1, FXYD3, GABBR1, GABRG2, GARNL3, GAS7, GATA1, GDF2, GFI1B, GK, GM2A, GMIP, GML, GP9, GPATCH3, GPX7, GTF2E2, GTF2H5, GUCY1A2, GYG2, H2AC8,
H2BC5, HCN2, HHEX, HLF, HROB, HUS1, IER3IP1, IKBKE, IL16, IL1B, IL1R1, ITIH4, JMJD6, KNG1, KNOP1, KRT19P2, LAGE3, LRRC41, LSR, MICALL1, NALF2, NENF, NR4A3, NTRK2, OXCT1,
PAFAH1B3, PIGF, PLCB3, PPP1R13B, PPWD1, PRKCI, PSME2, PTPRC, PTPRF, RPL39L, RPN1, SACK1E, SATB1, STAT5B, TFDP1, TIMM17B, TRAM2, ULK2, WASF3, XBP1, ZC2HC1C, ZNF821, ZNF83, ZNF862, ZNF91
